thioridazine
Homo sapiens, DSigDB

Evidence: expression signature from Connectivity Map microarrays

Down in HL60 cells (18):
- TWNK (twinkle mtDNA helicase)
- SLC29A1 (solute carrier family 29 member 1 (Augustine blood group))
- PRTN3 (proteinase 3)
- P2RY2 (purinergic receptor P2Y2)
- CCR2 (C-C motif chemokine receptor 2)
- FPR1 (formyl peptide receptor 1)
- ALDH5A1 (aldehyde dehydrogenase 5 family member A1)
- UNG (uracil DNA glycosylase)
- TERT (telomerase reverse transcriptase)
- DLEU1 (deleted in lymphocytic leukemia 1)
- NOP16 (NOP16 nucleolar protein)
- BCL11A (BCL11 transcription factor A)
- ADGRA3 (adhesion G protein-coupled receptor A3)
- NASP (nuclear autoantigenic sperm protein)
- GPD1L (glycerol-3-phosphate dehydrogenase 1 like)
- URB2 (URB2 ribosome biogenesis homolog)
- CACNA2D3 (calcium voltage-gated channel auxiliary subunit alpha2delta 3)
- PUS7 (pseudouridine synthase 7)

Up in HL60 cells (65):
- PHLDA1 (pleckstrin homology like domain family A member 1)
- KLF4 (KLF transcription factor 4)
- KYNU (kynureninase)
- CD86 (CD86 molecule)
- FAM114A1 (family with sequence similarity 114 member A1)
- ANXA2 (annexin A2)
- SAT1 (spermidine/spermine N1-acetyltransferase 1)
- ENPP2 (ectonucleotide pyrophosphatase/phosphodiesterase 2)
- NFKB2 (nuclear factor kappa B subunit 2)
- KLF2 (KLF transcription factor 2)
- MX1 (MX dynamin like GTPase 1)
- CCL3L3 (C-C motif chemokine ligand 3 like 3)
- FTH1 (ferritin heavy chain 1)
- ISG15 (ISG15 ubiquitin like modifier)
- PPP1R15A (protein phosphatase 1 regulatory subunit 15A)
- PDGFA (platelet derived growth factor subunit A)
- CXCL10 (C-X-C motif chemokine ligand 10)
- CCL3 (C-C motif chemokine ligand 3)
- NR4A3 (nuclear receptor subfamily 4 group A member 3)
- ACBD3 (acyl-CoA binding domain containing 3)
- MIR612 (microRNA 612)
- LGALS3 (galectin 3)
- CCL3L1 (C-C motif chemokine ligand 3 like 1)
- IFIT2 (interferon induced protein with tetratricopeptide repeats 2)
- CLEC7A (C-type lectin domain containing 7A)
- IFIH1 (interferon induced with helicase C domain 1)
- TSC22D3 (TSC22 domain family member 3)
- EGR2 (early growth response 2)
- IFIT3 (interferon induced protein with tetratricopeptide repeats 3)
- GABARAPL3 (GABA type A receptor associated protein like 3 (pseudogene))
- IFIT1 (interferon induced protein with tetratricopeptide repeats 1)
- CD83 (CD83 molecule)
- GABARAPL1 (GABA type A receptor associated protein like 1)
- RELB (RELB proto-oncogene, NF-kB subunit)
- SQSTM1 (sequestosome 1)
- NFKBIA (NFKB inhibitor alpha)
- SLC17A5 (solute carrier family 17 member 5)
- DUSP4 (dual specificity phosphatase 4)
- HIVEP1 (HIVEP zinc finger 1)
- SEC24A (SEC24 homolog A, COPII component)
- CCL4 (C-C motif chemokine ligand 4)
- GBP2 (guanylate binding protein 2)
- PPARG (peroxisome proliferator activated receptor gamma)
- NEAT1 (nuclear paraspeckle assembly transcript 1)
- IL24 (interleukin 24)
- CXCL8 (C-X-C motif chemokine ligand 8)
- GADD45B (growth arrest and DNA damage inducible beta)
- IER3 (immediate early response 3)
- ARID5B (AT-rich interaction domain 5B)
- TNFAIP6 (TNF alpha induced protein 6)
- SGK1 (serum/glucocorticoid regulated kinase 1)
- OASL (2'-5'-oligoadenylate synthetase like)
- EMP1 (epithelial membrane protein 1)
- CTH (cystathionine gamma-lyase)
- WIPI1 (WD repeat domain, phosphoinositide interacting 1)
- IRF9 (interferon regulatory factor 9)
- RGS2 (regulator of G protein signaling 2)
- RCAN1 (regulator of calcineurin 1)
- SPP1 (secreted phosphoprotein 1)
- HERC5 (HECT and RLD domain containing E3 ubiquitin protein ligase 5)
- ATF3 (activating transcription factor 3)
- MAFF (MAF bZIP transcription factor F)
- BTG2 (BTG anti-proliferation factor 2)
- BCL3 (BCL3 transcription coactivator)
- P2RX7 (purinergic receptor P2X 7)

Down in MCF7 cells (18):
ALG6, CCNE2, FUT9, BRINP3, P2RY2, UBE2N, POP1, PNN, TRAM2, PRR15L, LHX2, MAT2A, SRSF7, MSH6, BICD2, CSTF2T, ALDH3A2, PAFAH1B1

Up in MCF7 cells (155):
AKR1C1, AKR1C2, APOBEC3B, ARFGAP3, ASNS, ATF3, ATF4, ATXN1, BCL6, BHLHE40, BMERB1, BNIP3L, BTG1, CBLB, CCNG2, CD44, CD55, CEMIP, CFDP1, CGA, CHAC1, CXCR4, CYP1A1, CYP26A1, DDIT3,
DDIT4, DNAJB9, DUSP1, DUSP4, DUSP5, EGR1, EPAS1, FADS1, FOS, FOSL2, GABARAPL1, GABARAPL3, GADD45A, GADD45B, GDF15, GEM, H1-2, H2AC18, H2AC19, H2AC4, H2AC7, H2AC8, H2BC10, H2BC11, H2BC21,
H2BC4, H2BC6, H2BC7, H2BC8, H3C1, H3C10, H3C11, H3C12, H3C2, H3C3, H3C4, H3C6, H3C7, H3C8, H4C1, H4C11, H4C12, H4C13, H4C14, H4C15, H4C16, H4C2, H4C3, H4C4, H4C5,
H4C6, H4C8, H4C9, HBP1, HERPUD1, HES1, HMGCR, HMGCS1, HSD17B7, HSPA6, ICAM1, IDI1, IER2, IER3, IER5, IFI27, IFI6, IFIT1, INSIG1, IRF1, IRS2, ISG15, ISG20, JUN, JUNB,
JUND, KLF2, KLF6, KLHL24, LDLR, LPIN1, LRIG1, MAFF, MIR1908, MIR22, MIR22HG, MIR612, MSMO1, MT1F, MT1H, MT1HL1, MT1X, MT2A, MVD, NCALD, NDRG1, NEAT1, NEU1, NFIL3, NFKB2,
NFKBIA, NPC1, NR4A1, NR4A2, NR4A3, OASL, OPTN, PHLDA1, PMAIP1, PNRC1, PPP1R15A, RND1, S100P, SAT1, SEMA3B, SIK1, SLC7A11, SOX9, SQLE, SQSTM1, SVIL, TIPARP, TNFAIP3, TRIB3, TRIM2,
VEGFA, WIPI1, YPEL5, ZFP36, ZNF165

Down in PC3 cells (53):
- ADAT1 (adenosine deaminase tRNA specific 1)
- AKAP7 (A-kinase anchoring protein 7)
- ALDH3A2 (aldehyde dehydrogenase 3 family member A2)
- BRIP1 (BRCA1 interacting DNA helicase 1)
- BUB1 (BUB1 mitotic checkpoint serine/threonine kinase)
- CCNE2 (cyclin E2)
- CDC7 (cell division cycle 7)
- CDK2 (cyclin dependent kinase 2)
- CPNE3 (copine 3)
- CUL3 (cullin 3)
- DNA2 (DNA replication helicase/nuclease 2)
- E2F8 (E2F transcription factor 8)
- EIF5A (eukaryotic translation initiation factor 5A)
- ENO1 (enolase 1)
- EXOSC2 (exosome component 2)
- F2RL1 (F2R like trypsin receptor 1)
- FH (fumarate hydratase)
- GATA3 (GATA binding protein 3)
- HOXB13 (homeobox B13)
- LMNB1 (lamin B1)
- LOC100505991
- MAP2K6 (mitogen-activated protein kinase kinase 6)
- MAT2A (methionine adenosyltransferase 2A)
- MCM10 (minichromosome maintenance 10 replication initiation factor)
- MCM4 (minichromosome maintenance complex component 4)
- MSH6 (mutS homolog 6)
- NASP (nuclear autoantigenic sperm protein)
- NEK2 (NIMA related kinase 2)
- NFYB (nuclear transcription factor Y subunit beta)
- NUFIP1 (nuclear FMR1 interacting protein 1)
- PALMD (palmdelphin)
- PIGC (phosphatidylinositol glycan anchor biosynthesis class C)
- PLEC (plectin)
- PLPP3 (phospholipid phosphatase 3)
- PNN (pinin, desmosome associated protein)
- POP1 (POP1 ribonuclease P/MRP subunit)
- PSME3 (proteasome activator subunit 3)
- RBM8A (RNA binding motif protein 8A)
- RFC3 (replication factor C subunit 3)
- RIOX2 (ribosomal oxygenase 2)
- RRM1 (ribonucleotide reductase catalytic subunit M1)
- SAXO6 (stabilizer of axonemal microtubules 6)
- SDHC (succinate dehydrogenase complex subunit C)
- SKP2 (S-phase kinase associated protein 2)
- SRSF7 (serine and arginine rich splicing factor 7)
- STIP1 (stress induced phosphoprotein 1)
- SUB1 (SUB1 regulator of transcription)
- TAF9B (TATA-box binding protein associated factor 9b)
- TCAF1 (TRPM8 channel associated factor 1)
- TFB2M (transcription factor B2, mitochondrial)
- TMPO (thymopoietin)
- TRMT1L (tRNA methyltransferase 1L)
- UBE2N (ubiquitin conjugating enzyme E2 N)

Up in PC3 cells (196):
BIRC3, STC2, DUSP1, DENND3, GEM, FOS, STX3, MMP13, NDRG1, STC1, S100P, ARG2, CDKN1A, MIR612, DNAJC3, DDIT4, ULK1, DUSP5, HSPA6, CXCL6, SEC24D, CARS1, GK, PTPRH, SLC3A2,
SYT1, MAFF, HDAC9, XBP1, BCL6, KRT34, CDKN1C, UGCG, MANF, ADAMTS1, BIK, GJB3, C1orf116, HYOU1, TGIF1, CEBPG, ZNF165, OPTN, TEX14, SAT1, KLF5, NEU1, ARC, FGF2, ICAM1,
SOD2, ASNS, TMEM50B, SLC1A4, PNRC1, TMT1A, NEAT1, HSPA5, GPRC5A, FICD, CXCL3, ISG20, PPP1R15A, IRS2, TFPI, QKI, JUNB, AGR2, MT1M, TNFAIP3, FST, DNAJC1, AKAP12, SLC7A5, CYLD,
MIR3652, CSGALNACT2, PTGS2, CTH, DGKD, TM4SF1, TGFB2, SLC17A5, EIF2AK3, ARHGEF2, GARS1, SEL1L, INHBA, DMBT1, GABARAPL3, CXCL8, WARS1, ARID3B, CHAC1, ZNF804A, IL11, SLC7A1, NPC1, GRB10, CXCL2,
PMEPA1, INSIG1, IL6ST, ATF3, RHOB, SLC4A7, GDF15, IL24, AQP3, LOC100653049, CD55, NEDD4L, KLF4, MIR22, TUFT1, KMO, TNFSF15, KLHL24, PCK2, NIBAN1, SEC24A, DDIT3, ETS2, JUN, WBP2,
ELF3, GADD45B, CLDN1, PDIA4, LIF, RGS4, OGT, AMOTL2, AVPI1, KRT17, TNIP1, MIR22HG, JUP, AMIGO2, PMAIP1, GPRC5B, HBP1, MMP1, ATXN1, ATF4, SAMD4A, DNAJB9, SDF2L1, NR4A2, EGR1,
TRIB3, CLDN14, MT1X, SLC38A2, CEBPB, NFIL3, RERE, GABARAPL1, LARP6, KHSRP, FERMT2, SLC7A11, HERPUD1, IL6, KDM7A, SIK1, IL33R, CREB3L2, CCN1, INAVA, IRF6, LOC100129518, ADM, LTB, WIPI1,
RAPGEF2, CXCL5, HMOX1, CCNG2, SQSTM1, IL1RN, CBLB, HSP90B1, SLC30A1, FOSL2, CITED2, LRRC49, NUPR1, GFPT1, MNT, PTX3, CSGALNACT1, ZFP36, KCNK1, JUND, PIM1
